Exploratory Examine Choline Supplementation GSE111294 1
Mus musculus, Enrichr library RNAseq Automatic GEO Signatures Mouse

Study: GSE111294
Set type: genes differentially expressed between conditions of a GEO RNA-seq study

Up-regulated or higher (250):
Otol1, Ech1, Brwd3, Acvr1b, Spata20, Tmem97, Raet1e, Rab15, Sema3f, Neurl1a, Glt8d1, Yju2b, Hsh2d, Pgap2, Ceacam3, Slc9b1, Taf1, Ttyh3, Map2k6, Cibar1, Lsm7, Srprb, Gbp2, Matcap1, Tm2d3,
Rcsd1, Got1l1, Bmpr2, Dkk1, 1700024B05Rik, Mrps12, Desi1, Ceacam23, Isg20, Chi3l1, Prl8a6, Cd82, Mlycd, Ogt, Melk, Gm7816, Itga9, Creg1, Lamtor3l, Prkcq, Pax8, Wnt9a, Fam162b, Rtkn2, Adam15,
Pin4, Fbxl21, Asb4, Efhd2, Fra10ac1, Oga, Ss18, GM15440, Epop, Lingo1, Zfp64, Kcnk3, Pofut2, Eif3b, Ces2b, Trmo, Gm26992, B330016D10Rik, Vhl, Mrps6, Slc38a4, Psg17, Atg4a, Trib3, Faf1,
Tstd3, Zswim5, Ifi203-ps, Batf3, Lrrc27, St3gal3, Rffl, Psmg2, Prl8a8, Sctr, Gm14593, Gm10288, Tmem120b, Pepd, Zfp457, H2-T27, Fndc4, Pim2, Fhad1, Sec24d, Nppc, Efna4, Bud31, Pmm1, Acan,
Rufy2, Gm13323, Nfkbil1, Enpp7, Slc9b2, Cabp1, Tslp, Barx1, Ddx43, Tonsl, Ints11, Ninj1, Prom2, Ndufaf8, Gm13456, Zfp365, Mrto4, Polr3h, Ttc32, Cdkal1, Zbtb32, 2810021J22Rik, RP23-74O12.6, St8sia2, Klc2,
Utp18, Ppm1d, Mns1, Ttc39c, Ankrd48, Fam98c, Prkcd, Hmgb1, Or51ab3, Metap1d, Med11, Sycp1-ps1, 1810030O07Rik, 2810047C21Rik1, Cyp46a1, Cd300lg, Slc14a2, Polr3g, Lpar5, Dna2, Smyd5, Rnf26rt, GM20390, Fut8, Taf7l2,
Gpr45, Ctnnbl1, Tmem140, Maged1, Pigp, Ptgfrn, Polr3d, Usp49, Prlr, Ergic2, Kif3a, Bnipl, Eif2s3x, Shld1, Orai1, Eftud2, Gm12250, Abca5, Cacna1g, Tpbpa, Pycr1, Cdk16, Rbfox3, Rhbdl3, Tmod2,
Rps4x, Gm44911, Mif-ps, Kcnk2, Slit1, Ryr1, Creb3l1, Frmpd1, Srp9, Tbx15, Trp53bp2, Hoxb4, 4930519G04Rik, Whamm, Gucy1b2, Kdm5c, Rbfa, Nt5m, Pelo, Cadm4, Ints4, Uba5, Mcfd2, Atp9a, Fam167b,
Nrcam, Slc15a1, Ghdc, Cox11, Cdyl2, C1galt1, Septin8, Yif1b, Cdk5r1, Osgin1, Gm8797, Sys1, Mospd3, Pcdhga6, Acrbp, Gm13680, Arfgap1, Gm8615, Rarres1, Ubb-ps, Gosr2, Tpbpb, Psg18, Mrpl46, Thumpd1,
Utp14a, Mrps26, Dnajc25, Myh4, Efhc1, Naa12, Zfp82, Mrm2, Wfdc8, Gm4045, Ubtd2, Ct45a, Slc4a5, Dhrs7, Prl3c1, Spred3, Tmem138, Pbdc1, Capn1, Lrrc1, Tmem248, Gm14308, Ckm, Klhl40, Tmem201

Down-regulated or lower (249):
2310033P09Rik, Aacs, Acsf2, Adgrf1, Afap1, Aff2, AI597479, AIM1, Alg13, Anapc15, Anp32a, Aoah, Apoc2, Apol7a, Aqp11, Arhgap19, Arl14epl, Arl6, Bach2, Bahcc1, Baiap2l2, Bloc1s2-ps, Bub1b, Ca9, Cbs,
Ccdc50, Ccl27b, Cd244a, Cdh23, Cdon, Cemip, Cenpq, Chmp4c, Chrm1, Chrna7, Chrnb4, Ckap2, Clgn, Clpb, Cnbd2, Col11a1, Col12a1, Col1a1, Col6a3, Corin, Cox7a1, Cpm, Cpt1c, D2hgdh, Dbx1,
Dclk1, Ddx3y, Dgkd, Dhtkd1, Dlg4, Dnaaf4, Dnajc22, Dnase1, Dnm1, Duoxa1, DUSP13, Dync2i1, Dzank1, Eif2s3y, Eno4, Epb41l3, Ephb6, Erdr1x, Ermap, Exd1, Fam178b, Fam209, Fam229a, Fbn1, Fibin,
Fign, Folr1, Folr2, Frat1, Fzd5, Gdf5, Gkn1, Gkn2, Gm10146, Gm10167, Gm10323, Gm10548, Gm12424, Gm13002, Gm14267, Gm14401, Gm14621, Gm15387, Gm15772, Gm18186, Gm18953, Gm19684, Gm20661, Gm20784, Gm21378,
Gm21748, GM21860, Gm3055, Gm3200, Gm5446, Gm5859, Gm6166, Gm6505, Gm8281, Gm9027, Gm9522, Gng3, Gnpda1, Gpalpp1, Gprin3, Gpx2, Gria3, Gstk1, Gxylt2, H2ac6, H2bc21, Hbb-bt, Hemgn, Hephl1, Hnf1a,
Igsf23, Ikzf2, Il1rl1, Inppl1, Iqcc, Itga11, Kcnh2, Kcns1, Kdm1b, Kdm5d, Kdm7a, Khdc1c, Kif13b, Klk8, Lama1, Lamtor1, Lca5l, Lig1, Lilra5, Lipc, Lipo3, Lrrc51, Mab21l2, Mall, Ebf3,
Mef2b, Metrnl, Mims1, Mmrn1, Mpg, Mroh8, Mrpl27, Mtcl1, Mtpap, Muc6, Mucl3, Myo15b, Myo7a, Myrf, Naalad2, Naga, Ndufa6, Nectin3, Nkapl, Nlrp12, Npas3, Nqo2, Ntm, Nxpe3, Nyx,
Ophn1, Opn3, Or2t29, Or2t43, P3h3, Palb2, Pcdh7, Pcdhga10, Pcdhga5, Pcdhgb5, Pctp, Pde1a, Pdzd2, Peli3, Pak1, Plcg1, Plekha8, Plk1, Pllp, Plxna4, Pramel12, Prelid2, Pstpip2, Ptpre, Raet1d,
Rapgef5, Rbpj-ps3, Rep15, Robo2, RP23-220F20.2, Rslcan18, Scg5, Shroom3, Sik2, Sipa1l3, Slfn8, Smarca1, Sohlh2, Sptbn2, Srd5a1, Srgap3, Stxbp1, Svip, Syce1, Sytl3, Tbc1d13, Tecpr1, Tmem139, Tmem245, Tmem266,
Tox, Trappc8, Trim17, Trim5, Trnp1, Trrap, Tssk3, Tvp23a, Ugt1a6a, Ulbp1, Usp3, Uty, Vps13c, Zap70, Zbtb41, Zfp105, Zfp143, Zfp39, Zfp729a, Zfp850, Zfp997, Zfyve19, Zik1, Zng1
